CREB1 DN MOUSE GSE17478 CREEDSID GENE 2199 UP
Mus musculus (genes given as human orthologs), ChEA3 benchmark signatures

Content: genes that go up after a single transcription factor is knocked out, knocked down or overexpressed (GEO study)

Genes (291):
IL12A, FBLN1, RPTN, H19, PCDHB9, PFKM, SPOCK2, STAP1, BPIFB1, CD3G, OLFML1, COLEC12, LY6E, DCAF4, NFIC, SLC7A10, APOC1, TWSG1, CCL5, LCE3B, MYH2, CYBB, HLF, BCL11B, MYLIP,
PSAPL1, CPXM1, ACTA1, SLC38A5, LUM, HAMP, EVPL, MYH1, CFD, FAM25C, PEAK1, ADA, ARHGAP1, RND3, CTSE, REG3G, PTPRCAP, SPR, DLL4, KRT78, NKG7, NRAP, HHEX, CYP26B1, IL7R,
FAM78A, SBSPON, DDX19A, ADGRE4P, NR1D2, CLSTN2, ETS1, LCE3A, KRT4, CCR6, MUC5B, KLHL41, PIK3IP1, MME, MIR1199, MR1, QPCT, CTDSP2, SHISA2, THEM5, XAF1, FZD7, MYL3, ABI3BP, OLFML3,
CXCR6, CADM1, GPR18, TMEM38A, COL12A1, LCE1D, MYH8, KLHL42, GJA5, FCMR, CNR2, PRSS16, LRRC75A, MED27, CCAR2, ASPRV1, EPHX2, CASQ1, EFNA1, SCARA3, MMP2, CIDEA, TOP2B, EHD3, BPIFA1,
NR1D1, CTXN3, LIPA, CYP2E1, CDC42EP2, TNFRSF19, CD38, XIST, FOS, CCDC122, ITGB6, MYOT, FMO3, SCUBE2, LORICRIN, GLYCAM1, SCN3B, MYO10, SLC22A3, CIRBP, TRA, COL4A6, KRT15, AHR, SLC27A3,
SEMA3B, SPRR3, CRCT1, MSN, LEF1, MTSS2, COL14A1, MYBPC2, TNNI2, LRRC17, MYL1, DKK3, THRSP, MYL11, CXCR5, IGF1, CD3D, FZD4, MID2, ERG, IGFBP2, ATP2A1, LCE3C, CR2, CALML3,
GDNF, EFHD1, USP22, MYLK4, LTF, MAMDC2, ESM1, LY6D, CD27, FABP4, MYOM2, APLN, PON1, CNFN, ASB5, PIK3R1, COL6A2, FGF13, ADRB3, PVALB, DUSP4, SORT1, DBP, CD8B, PYGM,
CIDEC, LCE1C, ETV5, BANK1, ADAMDEC1, PGM5, IGFBP3, NPTX1, LMOD2, CD79B, TNNT3, GPRC5A, TUBB4A, UCP1, DUSP14, ADM, TCF7, ENO3, PDGFB, LGALS7, DEFB104A, PKP1, VCL, GPC5, CCR7,
GEM, SH3KBP1, G0S2, TNK2, LCE1B, TEF, SCGB3A1, APOBEC2, MEOX1, KRTDAP, LRTM2, CMYA5, EGR1, SLC5A12, NCR1, MT4, MYBPC1, RARG, HSPB6, RASSF8, ITGA1, FMOD, CD5, ACTN3, NREP,
CHAD, ANGPTL2, CXCR4, UNC45B, TPM2, ATF3, GLP1R, IGFBP5, RETN, ADIPOQ, EEFSEC, TREML4, SEMA3E, SERPINB12, TGM3, GPR153, TSPAN4, MRC2, ELMO1, CCN1, SLC1A1, WDR83OS, MAGT1, TNNC2, TNC,
DNAH5, C1QTNF2, MFAP4, ITGB7, FXYD3, THY1, TCAP, BEX1, ENDOU, ATP2A3, LRAT, ADAT2, CD28, SYBU, KRT5, EMCN, NEB, CKM, GNG2, SERPINF1, MS4A1, USP2, POU2AF1, LYPD2, CDH5,
CXCL14, MARCO, EDNRB, NPPA, KRT13, CD69, ISLR, IFIT2, PLEKHA6, SVEP1, TMEM132C, IL2RB, NR4A1, SOD3, DMKN, TFF2
